Silenced gene: CITED1
Species: Homo sapiens
Database: CM4AI KOLF21J CRISPRi Gene Perturbation Atlas, Harmonizome

Up-regulated genes (235):
ZAR1L, DMP1, PRB1, CD300LF, KCNE4, HAUS6, SERPINB5, MIP, PADI6, GCNT3, MAJIN, MS4A13, PKNOX1, CIMIP4, AOC3, SPMAP1, TF, CDC14A, GLT8D1, STAMBP, NRXN3, OR2AG1, SPDYE8, CDK5RAP2, DUSP10,
GUCY2C, SCN10A, PRPF40B, EDN3, KCNA6, FAM153A, EGR4, EMCN, CLEC4D, RRN3, MAG, TAF1L, WT1, MICAL2, TSLP, PRTN3, SLFN14, EIF2AK1, MAMDC4, HEPHL1, PEX13, SYBU, GPX5, PGLYRP1, CD101,
GUCY1A1, ISG20, WSB1, CTBP2, ZBED6, ALDH6A1, SMIM17, RAD18, HP, CKM, SPATA3, GATA2, RNF222, RAMP2, PATJ, S100G, ASGR2, RUFY4, LANCL2, IL40, FRMD7, SPINK9, PODN, TMEM233, SLC22A11,
LOC124901449, FAM161B, OR13A1, KLK11, SPRR2A, RNF31, NR4A2, RASA4, TRPV3, TEX101, LYVE1, TVP23C, CCDC83, IRX4, ATOH8, RAET1E, LRRC24, STEAP4, GBP4, CST1, SRD5A2, PKD2L1, TMA7B, CFHR3, ADGRE3,
LIFR, PTTG2, ATP1A2, GPRC5A, NAT1, MPPED1, CTH, LXN, FAM90A12, SMIM43, PPEF2, PDZRN4, KL, NKX2-5, LRRC63, PALMD, NSMCE2, GHRL, ATOH7, ZMYND15, MAMSTR, ANXA13, SMG7, GATA4, DMRTC2,
FNDC8, SPEG, SNRPC, PI16, CD300E, MFSD1, TNFAIP8, LHFPL1, R3HDML, SYT15, RNF183, FBLN1, EMP1, GPR176, ASB15, MMP19, CRLF3, IL22RA2, C20orf202, PNLDC1, OIT3, MYEOV, OR2AT4, NRDE2, HLX,
CHI3L2, LILRB3, SNAP91, PRSS48, DRD2, PTCD3, NYX, SGCA, OR8J1, SLC7A4, TMEM156, ZEB1, FAM24B, PDE7A, CAMKK1, F2RL3, OR2H2, GTPBP3, IL36R, OSR1, TXNDC12, PRPF39, SLC17A3, SOCS5, MPL,
ARL14EPL, HBA1, TAF7L, APLN, EGR3, POLB, C9orf43, TBPL2, FOXJ3, CEBPE, CHRNG, ANKRD61, TRIP11, TM4SF1, PEAR1, MSANTD1, OR6J1, EPB41L4B, AGTPBP1, SPATA31G1, FLT1, FMN1, KCNV2, LCNL1, NAPSA,
EFCAB3, FBXO40, CAPN14, ALPG, ZNF705A, KATNIP, E4F1, NANOS3, SP6, TMEM52B, LY96, DCAF7, CLXN, HEPACAM2, KIDINS220, MAGIX, EDEM1, PTK7, CMIP, NOD1, MRLN, GOLGA8N, MUCL3, ZFYVE26, SOAT1,
ALDH18A1, SIX3, SMIM31, ENKUR, SHISA8, TNNC2, COX7B2, PCDHGB5, TP53BP2, PTPN7
